Organism: Homo sapiens
Source: Enrichr library LINCS L1000 Chem Pert
Set type: genes differentially expressed after treatment with a drug or compound
Resource: https://clue.io/

Up-regulated or higher (85):
ABCA4, ADCY2, ADH5, AK2, AKT1, AMDHD2, AP3D1, APC, APC2, ARHGAP19, ARHGAP22, ARHGAP28, ARHGAP35, ASMT, ATP2A3, ATXN3L, BCR, BET1, BIRC2, BRAP, C11orf71, CACNG4, CACNG5, CAV1, CCDC59,
CCKAR, CDC14B, CDKN2D, CEP85, CETN1, CLDN7, CLEC4A, CLN5, COCH, COLGALT2, CTRL, DCAF8, DCUN1D4, EDDM3B, EFCAB11, EFCAB14, EIF3M, EPAS1, FAIM, FAM149B1, FBL, FBXL12, FLJ42627, GHR, GLP2R,
GPAA1, GRN, GTF2H3, H4C4, HEBP1, HEMK1, HLTF, HSD17B11, IKBKB, IKBKE, JPT2, KCNJ3, KDM4B, KLF3-AS1, MBNL2, MCM3, MIR9-1HG, MPC2, NCKAP1, NFX1, NKAPD1, OTOF, PAX4, PLCE1, PRCP,
PSIP1, PSMB8, PTK2B, SGF29, SLC2A6, SLC5A6, SPAG7, STX1A, TANK, TCP11L1

Down-regulated or lower (44):
- AAGAB (alpha and gamma adaptin binding protein)
- ABCE1 (ATP binding cassette subfamily E member 1)
- ACOT7 (acyl-CoA thioesterase 7)
- ACOX1 (acyl-CoA oxidase 1)
- ADGRB3 (adhesion G protein-coupled receptor B3)
- AKTIP (AKT interacting protein)
- APRT (adenine phosphoribosyltransferase)
- CACYBP (calcyclin binding protein)
- CAD (carbamoyl-phosphate synthetase 2, aspartate transcarbamylase, and dihydroorotase)
- CALM3 (calmodulin 3)
- CBFA2T2 (CBFA2/RUNX1 partner transcriptional co-repressor 2)
- CDK1 (cyclin dependent kinase 1)
- CENPC (centromere protein C)
- CETN3 (centrin 3)
- CNOT4 (CCR4-NOT transcription complex subunit 4)
- COX7A2 (cytochrome c oxidase subunit 7A2)
- COX7B (cytochrome c oxidase subunit 7B)
- CRB1 (crumbs cell polarity complex component 1)
- CTTN (cortactin)
- DDIT4 (DNA damage inducible transcript 4)
- DDR2 (discoidin domain receptor tyrosine kinase 2)
- DKFZP434A062 (uncharacterized LOC26102)
- EML3 (EMAP like 3)
- FAM184A (family with sequence similarity 184 member A)
- FZR1 (fizzy and cell division cycle 20 related 1)
- GATA2 (GATA binding protein 2)
- GNB1 (G protein subunit beta 1)
- HK1 (hexokinase 1)
- ICAM3 (intercellular adhesion molecule 3)
- IQSEC3 (IQ motif and Sec7 domain ArfGEF 3)
- KLHL22 (kelch like family member 22)
- LAMA3 (laminin subunit alpha 3)
- LPCAT4 (lysophosphatidylcholine acyltransferase 4)
- NOL3 (nucleolar protein 3)
- PDE4DIP (phosphodiesterase 4D interacting protein)
- PPP1R14B (protein phosphatase 1 regulatory inhibitor subunit 14B)
- PVR (PVR cell adhesion molecule)
- RAB21 (RAB21, member RAS oncogene family)
- RPL18 (ribosomal protein L18)
- SCP2 (sterol carrier protein 2)
- SOX11 (SRY-box transcription factor 11)
- SYNRG (synergin gamma)
- TCF12 (transcription factor 12)
- TP53BP2 (tumor protein p53 binding protein 2)

Gene set: CPC012 PHH 24H-vu0410183-2-10.0
